# A549 AMISULPRIDE 100NM 24H

Organism: Homo sapiens
Source: Enrichr library Sciplex Drug Perturbation Signatures 2025
Set type: genes differentially expressed after treatment with a drug or compound
Resource: https://jaspar.elixir.no/

Up-regulated or higher (500):
ABHD2, ABI2, ABLIM1, ACBD6, ACOD1, ACSL3, ACTN1, ACTN4, ADAM9, ADI1, AGAP1, AGFG1, AHNAK, AK1, AKAP10, AKR1B10, ANAPC5, ANKRD11, ANKRD17, ANP32A, ANXA1, ANXA11, ANXA2, AOPEP, APLP2,
APRT, ARB2A, AREG, ARHGAP35, ARID4B, ARK2N, ASAP1, ASPM, ATAD2, ATAD5, ATF6, ATG7, ATIC, ATP2A2, ATP2C1, ATP5MC2, AURKA, B4GALT5, BASP1, BAZ1B, BAZ2A, BLM, BLTP2, BRCA1, BRCA2,
BRD2, BRI3BP, BTAF1, BTBD7, CAPZA2, CASK, CAVIN1, CBX5, CCAR1, CCDC88A, CCDC92, CCM2, CCNC, CCND1, CCNT2, CCT3, CDC27, CDK12, CELF1, CENPB, CENPF, CENPP, CEP89, CERT1, CHCHD3,
CHD4, CHD8, CLIP1, CLSTN1, CLTC, CNOT1, COASY, COL4A4, COP1, COX8A, CPLX2, CPNE3, CTBP2, CTSA, CUEDC1, CWC22, DAD1, DAG1, DAZAP1, DCLK2, DDX18, DHDDS, DHX29, DHX9, DIAPH2,
DIAPH3, DIS3L2, DLG1, DNAJB14, DNAJC5, DNAJC7, DNMT1, DOCK5, DSCAM, DST, DTL, DYNC1H1, ECE1, EDF1, EEF1D, EEF2, EFNA5, EIF4G3, EIF5B, ELP4, EMC10, EMSY, ENO1, ENOSF1, EP400,
ETFA, ETV6, FAF1, FAM13A, FAM13B, FANCA, FASN, FAT1, FBXO22, FBXW11, FBXW7, FGFR1, FKBP15, FLNA, FLNB, FOXK2, FTL, FTO, GALNT2, GAPDH, GATAD2B, GCLC, GCLM, GEMIN5, GLTP,
GNA12, GNAQ, GNB1, GNG12, GNPDA1, GOLGB1, GPBP1L1, GPC6, GPHN, GPS2, GRB2, GTF2I, GTPBP8, H2AZ1, HECTD1, HERC2, HLA-DMA, HM13, HNRNPU, HSP90AA1, HSPH1, ID3, IGF1R, IGFBP3, IL17RA,
ILF3, IMMP2L, INO80, INPP4A, IREB2, ITGB1, ITPK1, JPT1, KANSL1, KCTD1, KDELR1, KIF11, KIF13A, KIF18A, KIF1B, KIF20B, KIF5B, KLHDC4, KNTC1, KPNB1, KRT18, KRT7, KRT8, KRT81, KTN1,
KYNU, LARP4, LGALS3BP, LGR4, LIMCH1, LIMD1, LMAN2, LMF2, LMTK2, LNPEP, LRCH1, LRP6, LRRFIP1, MALL, MAP3K2, MARCKS, MASTL, MBD5, MBOAT7, MCPH1, MCU, MED13L, MEIS2, MGAT5, MGME1,
MICU1, MKI67, MORC4, MPHOSPH6, MPP3, MPRIP, MPZL1, MRPL13, MRTFA, MSL1, MSRB3, MTCL2, MTFMT, MUSK, MYEOV, MYO1E, MYO9B, MYOF, MZT2A, NAA15, NAA50, NACC2, NARS2, NCAPG2, NDE1,
NEBL, NEDD4, NEMF, NETO2, NFATC2IP, NFATC3, NFE2L1, NFIA, NFIB, NIBAN2, NIN, NIPBL, NOLC1, NOP2, NOP56, NOTCH3, NPAS2, NPLOC4, NQO1, NR3C1, NRG2, NSD2, NSD3, NT5C2, NT5C3A,
NUCKS1, NUDC, NUFIP2, NUP98, OCIAD1, OLA1, ORC6, PACSIN2, PALS2, PBRM1, PBX1, PBX3, PCCB, PCYOX1, PDAP1, PDE4B, PEX14, PFN1, PHF14, PHGDH, PHLDB2, PHLPP1, PIF1, PIGU, PILRB,
PKM, PKN2, PLAAT3, PLEC, PMEPA1, POFUT1, POGZ, POLA1, POLA2, POLK, POLR1A, POLR1B, POLR2L, PPIG, PPP1R12A, PPP2R5E, PPP3CA, PPP6R3, PRAG1, PRAME, PRDX1, PRDX5, PRELID2, PRIM2, PRKAA1,
PRKCA, PRKDC, PROCR, PRR11, PRRC2C, PSMA4, PSMA7, PTBP3, PTMA, PUM1, PUS7, QSER1, RAB10, RAB11FIP3, RAB33B, RAB6A, RACK1, RAD51B, RAD52, RALGAPA1, RALGAPA2, RANBP2, RASAL2, RBBP4, RBM14-RBM4,
RBM17, RBM26, RBM47, RBMX, RDX, RERE, RGS3, RLF, RNF213, RNGTT, RPL23A, RPL27, RPL37, RPL37A, RPL38, RPL39, RPL7, RPLP1, RPLP2, RPS7, RPS8, RPTOR, RRM1, RRM2, RSBN1L,
RTN3, RUVBL2, S100A10, SAMD1, SAMD8, SCAF11, SCD, SCFD2, SDHA, SEC11A, SEC23IP, SELENOI, SEPTIN7, SF3A3, SFXN1, SGMS1, SGO2, SH2D4A, SIPA1L3, SLC12A2, SLC20A2, SLC25A33, SLC38A10, SLC38A6, SLC3A2,
SLC5A6, SLC7A11, SLX4IP, SMAD5, SMC1A, SMG6, SND1, SNRNP200, SNRPA, SNX5, SNX9, SON, SPC25, SPSB1, SQLE, SRPK2, SRRM2, SSH1, SSRP1, STAU1, STIM1, STIP1, STK32B, STX8, SYNE2,
TACC3, TAGLN2, TALDO1, TBC1D16, TBL1XR1, TEAD1, TECPR1, TFRC, TIMELESS, TKT, TLE1, TLE4, TLN1, TM9SF4, TMPO, TNPO1, TNRC18, TOB1, TOMM40, TOP2A, TPM3, TPR, TRAP1, TRAPPC9, TRIM33,
TRIO, TRNP1, TRPC1, TRPM7, TSKU, TTC17, TTF2, TTLL10, TUBA1B, TUBB, TUFM, TWSG1, TXN2, UBAP1, UBC, UBE2D3, UBE2G1, UBE2L3, UBE2V2, UBE2Z, UBL4A, UBR4, UPF2, USP14, USP8,
UTP18, VIM, VKORC1L1, VMP1, VPS35L, VPS53, WDHD1, WDR35, WSB2, WWTR1, XPO1, XPR1, XRCC5, YTHDC2, YWHAB, YWHAE, ZC3H4, ZER1, ZFP36L1, ZNF142, ZNF251, ZNF367, ZNF507, ZNF704, ZRANB3

Down-regulated or lower (499):
AAGAB, AAK1, AATF, ABCC1, ABCC2, ABCC3, ABCC4, ABCC5, ABHD3, ABTB3, ACAP2, ACER3, ADAM17, ADAMTS10, ADGRE5, AFF1, AGO3, AGR2, AHCTF1, AKR1C1, AKT3, ALDH1A1, ALDH3A2, AMBRA1, ANK3,
ANKFY1, ANKRD44, ANXA4, ANXA7, AP1G1, APP, APPBP2, AQR, ARF1, ARFGEF2, ARHGAP26, ARHGEF28, ARID1B, ARIH1, ARL15, ARMH3, ASH1L, ATAD2B, ATE1, BABAM2, BCAS1, BCAS3, BCL9L, BEND7, BIRC6,
BMPR1B, BPTF, CA12, CACNA1D, CACNG8, CALR, CAMK1D, CAMK2D, CANX, CAPN2, CAPNS1, CAPRIN1, CARHSP1, CASD1, CCSER2, CD320, CD99L2, CDC42BPA, CDC42BPB, CDH17, CEACAM6, CHFR, CHGB, CHIC2, CHMP4B,
CHORDC1, CLDN2, CLIP2, CLNS1A, CLPTM1, CNKSR2, CNNM2, CNTN1, CNTNAP3B, COBL, COG4, COG7, COPA, CORO1B, CP, CPEB4, CPNE4, CRADD, CREBBP, CRTC3, CST3, CTSD, CTTN, CYB5B, CYP24A1,
CYRIB, DAPK1, DCAF7, DCP1A, DDX17, DDX6, DENND4A, DENND4C, DGKH, DHX57, DICER1, DIP2C, DLG5, DLGAP4, DNAAF9, DNAJC1, DNHD1, DPP8, DPP9, DPY19L1, DSG2, DSTN, EDARADD, EDN1, EEF2K,
EFTUD2, EGFR, EHBP1, EIF2S2, ELF2, ELL2, ELOF1, ENAH, ENSA, ERC1, ERC2, ERCC1, ERCC6L2, ERRFI1, EXOC2, EZR, FA2H, FAF2, FAM107B, FAM177A1, FARP2, FASTKD4, FBXL20, FBXW4, FCGBP,
FCHSD2, FGA, FHIT, FILIP1, FLOT2, FNBP1, FNDC3A, FNDC3B, FOSL1, FOXK1, FOXO3, FRK, FRMD3, FTH1, GABRB3, GALNT11, GART, GBE1, GLS2, GNE, GNPTAB, GOLGA4, GOLM1, GOLM2, GPATCH2L,
GPCPD1, GPD2, GPRC5A, GRAMD1A, GRIN2D, GSR, GTF2H1, GTF3C2, HADHA, HADHB, HDAC8, HELZ, HIF1A, HIP1, HMBOX1, HNRNPF, HPGD, HSP90AB1, HSPA9, IGFBP4, INF2, INVS, IRS2, ITFG2, ITGB5,
ITSN1, JMJD1C, JUP, KAT6A, KDM1A, KIAA1549, KIFC3, KLF12, KMT2C, KPNA1, KPNA6, KRIT1, LARGE1, LIMS1, LIN9, LITAF, LMNA, LPAR1, LPGAT1, LPP, LRBA, LRMDA, LRP10, LRRC23, LRRFIP2,
LSM14A, LUC7L, MACROD2, MAD1L1, MAML3, MAP1B, MAP2K1, MAP4, MAPK1, MDM2, MED13, MEF2A, MIA2, MIER1, MKLN1, MLLT3, MLPH, MORF4L1, MPG, MSI2, MTDH, MTMR10, MTUS1, MUC5B, MYO18A,
NAMPT, NBAS, NBEA, NBR1, NCBP3, NCOA3, NCOR1, NEB, NFAT5, NFE2L2, NINL, NLK, NMT1, NOSTRIN, NR2F2, NR4A1, NR4A2, NRAS, NRG1, NRP1, NSD1, NTRK3, NUP88, ODR4, OPHN1,
OSGIN2, P3H4, P4HB, PAIP2, PAN3, PARD3B, PARK7, PATJ, PAWR, PCDH9, PCED1B, PCNX2, PCSK5, PDCD4, PDE4D, PDE8A, PDE8B, PDIA3, PDIA4, PDSS2, PDXDC1, PFKP, PGK1, PHACTR2, PHC3,
PHF21A, PHYKPL, PIKFYVE, PKN1, PLA2G4A, PLCB1, PLD3, PLPP1, PNISR, PON2, POU2F1, PPARG, PPIP5K2, PPP1R9A, PRKAR2A, PRKCSH, PRP4K, PRRC2B, PSD3, PSMC5, PSPH, PTGR1, PTGS2, PTPN12, PTPN3,
PTPN4, PTPRA, PTPRF, PTPRJ, PTPRK, PTPRM, QRICH1, RAB1A, RAB5A, RABGAP1, RAD18, RAPH1, RASA2, RASEF, RBMS1, RBPMS, RC3H1, RC3H2, RDH10, REL, REV3L, RGS20, RHOQ, RHPN2, RIC1,
RIN2, RIN3, RIOK3, RNF13, RNF145, RNF170, RNF19A, RNF217, ROBO1, RORA, RPL11, RPL15, RPL27A, RPL30, RPN1, RPS19, RPS28, RPSA, RRBP1, RSPO3, RTN4, SAMD4B, SATB2, SCMH1, SDCCAG8,
SEC22A, SEC31A, SENP6, SEPTIN6, SEPTIN9, SERINC5, SESTD1, SFPQ, SFXN5, SH3RF1, SHANK2, SIK3, SINHCAF, SLC22A23, SLC22A3, SLC25A2, SLC2A3, SLC38A9, SLTM, SMAD2, SNX14, SNX25, SP3, SPATS2L, SPINT2,
SPRED1, SPRED2, SQSTM1, SRFBP1, SS18L1, SSR3, STK24, STRN, STYXL1, SULT2B1, SUMF1, SUSD1, SVIL, SYBU, SYT1, TACC2, TANC2, TAPBP, TASOR2, TASP1, TBC1D5, TBC1D8, TBCE, TBK1, TBL1X,
TBX18, TCERG1, TET3, TGFBR2, TGFBR3, THRB, THSD4, THSD7A, TLE5, TMED10, TMEM165, TMEM87B, TNFRSF10B, TNRC6B, TNS3, TOB2, TOP1, TPCN1, TPI1, TPM4, TRA2A, TRA2B, TRERF1, TRIM24, TSC2,
TSG101, TSPAN4, TTC39B, TTC6, TXNRD1, UBE2K, UBTF, UBXN2A, UCHL1, UGDH, UGGT2, UNK, UPF3B, USF3, USP34, USP36, USP37, USP4, UTY, VCAN, VDAC2, WDFY2, WDR26, WDR59, WDR70,
WNK1, WWOX, XIAP, XPO4, YIPF4, YWHAG, YWHAZ, YY1, ZBTB38, ZC3H14, ZCCHC10, ZFAND6, ZMYM2, ZMYND11, ZNF148, ZNF280D, ZNF335, ZNF33A, ZNF346, ZNF518A, ZNF609, ZSWIM6, ZZEF1, ZZZ3
